# Enalapril-1500 mg/kg in CMC-Rat-Kidney-3d

Organism: Rattus norvegicus
Source: Enrichr library DrugMatrix
Set type: genes differentially expressed in rat or human cells and tissues after a compound
Resource: https://ntp.niehs.nih.gov/drugmatrix/

Up-regulated or higher (266):
Rab11fip5, Timm10, Hspa8, Mgat4b, Rbpms2, Tent4b, Fam20c, Pgcka1, Kmo, Zfp638, Arhgap21, Zfp36l1, Acsl4, Calml4, Cisd3, UGT1A6, Cic, Slc25a25, S100a16, Akr1b15, Mesd, Rpsa, Acly, Acaa2, Cops9,
Cdc50a, Adh1c, Rgs2, Mpp1, Chchd3, Sctr, Plpbp, Ndufv2, Selenbp1, Thap3, Folr1, Chdh, LOC100125365, Hmgn3, Id2, Hrg, Atp5mf, L3hypdh, Ptcd3, Laptm4b, Wdr13, Slc39a8, Glul, Tsku, Rbbp7,
Fos, Wtap, Trim35, Pitpnb, Cdc50b, Uqcrh, Xylb, Rpl39, Ugt2b7, Tns1, Slc15a1, Mrps7, Rbis, Rps3a, Abcb6, Med1, Ikzf5, Nme3, Stx5, Naxd, Dcun1d5, Atp6v0b, Ptp4a3, Trak1, Klhl8,
Cyp4f6, Espn, Ren, Cops2, Dok4, Spns1, Fam120a, Slc22a12, Etfb, Psmb7, G6pc1, Nrep, Ftcd, Os9, Mmp2, Nqo1, Zfand6, Rpl35a, Rps6, Arl2bp, Odc1, Gstp1, Slc9a3, Ephx1, Slc25a30,
Eif3h, Clta, Hnrnpm, Glod5, Gstt3, Banf1, Cul3, Tacr1, Coq3, Trpm7, Lgalsl, Krcc1, Tmed7, Stt3b, Gstm1, Gsta3, Commd8, Txn1, Ankrd13c, Pts, Entpd4, Phb2, Acadl, Retsat, Mgst1, As3mt,
Pitrm1, Rsrc2, Pah, Rps17, Tst, Mcrip2, Dcxr, Akap17a, Nit1, Klc1, Rpl23, Tmed9, Lypla1, Smagp, Nat8f3, Add3, Ndufb2, Papss1, Enpep, Tsen34, Tcea3, Luc7l2, Nlgn2, Tmem205, Klk1b3,
Kifap3, RGD1564906, Emc10, Ndufa10l1, Rbp1, Rps8, Abcc4, Atg12, Usp3, Gbe1, Fbxw5, Prxl2b, Nme2, Ywhag, Sars1, Dnpep, Ubl3, Eif4e, Dennd6a, Gpm6a, Rab17, Hsd17b10, Psmc2, Tmem134, Hypk,
Pfdn1, Sptbn1, Fam98a, Tnfsf12, Rcor1, Inhbe, Popdc2, Grhpr, Dyrk2, Ephx2, Adora3, Stard10, Ncbp1, C5h1orf210, Slc22a1, Ran, Adamts1, Bmi1, Acads, Ywhae, Zc3h15-ps3, Ndufs6, Dgat2, Atp1b1, Pecr,
Akr7a3, Dusp11, Sorbs1, Rtcb, Ints14, Slc6a18, Diaph1, Hmga2, Cops4, Tgoln2, Pmpca, Itpa, Prodh2, Clk4, Tmem256, Rnf128, Prss8, Rbbp6, Cmbl, Zfp36l2, Ggh, Kcna2, Hexa, Myh11, Actl6a,
Urod, Tmem50a, Pex1, Pc, Ppp4r3a, Mif, Fth1, Son, G0s2, Ntmt1, Amfr, Pacc1, Rps7-ps20, Adtrp, Acadm, Bnip3l, Ola1, Acy1, Tmem150a, Tle5, Psmb4, Erap1, Tarbp2, Glyatl2, Ankrd10,
Samm50, Cdhr5, Fbxo22, Acaa1b, Jun, Elovl1, Irak1, St3gal6, Osgin1, Armc5, Kdm5b, Gsta2, Ncoa1, Emc2, Slc17a5

Down-regulated or lower (334):
Aadat Abhd14b Acat1 Acsm2 Acss2 Acta2 Adi1 Auh Agxt2 Ahcy Ak3 Akr1a1 Aldh3a2 Anapc5 Anp32a Anp32e Anxa1 Anxa5 Apcs Apoe Arf4 Arid2 Aspa Atad1 Atp1b3
Atp5f1c Atp5f1d Atp5mc1 Atp5mc3 Atp5pb Atp5po Atp6v1a Atp6v1c1 Atp6v1f Babam2 Bckdhb Bckdk Bkgd Bri3 Bsg Btbd1 Btf3 Bzw1 C18h18orf32 C1qbp Ca2 Calb1 Calm2 Calm3 Canx
Cbr4 Ccdc47 Ccn2 Ccni Cd48 Cd63 Cd74 Cdc42 Cdh1 Cdo1 Cela1 Ces1c Cfl1 Cisd1 Clcnka Clk2 Cltc Cltrn Cnn3 Coa5 Comt Copb2 Cox5a Cox7a2l Cp
Cpq Cr1l Crocc Crtap Cryab Cs Csrp1 Ctbp1 Cth Ctsd Ctsh Cxcl12 Cyb5a Cyb5b Cycs Cyp2e1 Dao Dars1 Ddc Defb1 Degs1 Dek Dhtkd1 Dio1 Dpp4
Dpp7 Dsp Dstn Dus1l Dusp7 Dynll1 Echs1 Eci3 Egf Eif4g2 Emc3 Epcam Ethe1 Etnk1 Fahd1 Fbln5 Fbp1 Fmc1 Fmo1 Fmo3 Fuom Fxyd2 Gadd45a Gal Gatm
Gc Gclc Gclm Gfm1 Gk Gpx3 Grpel1 H1f0 Hadh Hadhb Hao2 Herpud1 Hibadh Higd2a Hipk1 Hmgn1 Hnmt Hnrnpa1 Hnrnpf Hnrnpk Hprt1 Hsbp1 Hsd11b2 Hspe1 Iah1
Ibsp Idh3g Igfbp5 Igsf11 Inmt Itgb1 Ivns1abp Khk Kiaa1191 Kifc1 Pnp Krt7 Lamp1 Lamp2 Lamtor1 Ldha Ldhal1 Ldhb Lmbrd1 LOC100910973 LOC690109 Lrp2 Lrpap1 Lyz2 Mal2
Mapkap1 Marchf6 Mccc1 Mdh2 Micos10 Minpp1 Mpc1 Mrfap1 Mrpl17 Mrpl41 Mrpl53 Msmo1 Msrb1 Mtch2 Myh9 Ndfip1 Ndufa5 Ndufb10 Ndufb11 Ndufb5 Ndufs7 Nedd4 Nek7 Neurl2 Nfe2l2
Nid2 Nit2 Nlrp6 Nnt Npm1 Nudt4 Pcbp1 Pcca Pccb Pdia3 Pdzk1ip1 Perp Pgam1 Pgk1 Pgm2 Picalm Plac8 Plau Plekhb2 Pnrc1 Pnrc2 Pole4 Ppp1cc Ppp2r1b Prdx1
Prdx2 Prph Psma1 Psma4 Psma6 Psme4 Psph Ptgds Ptger3 Pttg1ip Puf60 Pxmp4 Pyroxd2 Rab11a Rab11b Rab29 Rack1 Rap1gap Rarres2 Rfk RGD1565889 Rhoa Rmnd5a Rnf5 Rpl10
Rpl10a Rpl12 Rpl32 Rps11 Rps19 Rps20 Rraga Rrm1 RT1-Da Sdcbp Sdhd Sec11a Selenof Selenop Sephs1 Serf2 Sert1 Sfr1 Sft2d2 Slc19a1 Slc22a18 Slc22a2 Slc22a5 Slc25a10 Slc25a3
Slc27a2 Slc38a2 Slc3a1 Slc48a1 Slc7a12 Slc7a7 Slco1a1 Smpd1 Snn Snrpel1 Snw1 Snx3 Snx5 Sod1 Sostdc1 Sparc Spp1 Spp2 Srsf11 Srsf5 Stmp1 Sub1 Suclg1 Sult1c2a Tagln
Tbca Tceal9 Tcp1 Tff3 Tfrc Thap4 Timm23 Tm9sf2 Tmbim6 Tmed2 Tmlhe Tpcn1 Tpm4 Tpt1 Tsc22d1 Tsc22d3 Tspan12 Tuba1b Tubb5 Ube2b Ubqln1 Umod Uqcrc2 Vdac2 Vdac3
Vkorc1 Vps29 Wbp2 Wls Wsb2 Ywhah Zdhhc16 Zfp354a Zfyve21
